Organism: Mus musculus
Source: Enrichr library HDSigDB Mouse 2021
Set type: gene signatures collected for Huntington's disease research
Resource: https://www.hdinhd.org/

Genes (581):
Aak1, Abat, Abca3, Abr, Acvr1b, Adar, Adcy9, Add2, Adgrl3, Adra1a, Aff2, Aff4, Agbl4, Agtpbp1, Akap10, Akap11, Akap13, Akap6, Akt3, Alg10, Alkbh8, Alms1, Amot, Ank2, Ank3,
Ankhd1, Ankrd11, Ankrd26, Ankrd52, Apc, Ar, Arfgef3, Arhgap21, Arhgap31, Arhgap5, Arhgef12, Arid1a, Arid4b, Ark2c, Arnt2, Asap1, Ash1l, Asxl2, Atf7, Atf7ip, Atg2b, Atp2b3, Atp8a2, Atrn, Atrx,
Atxn1l, Bace1, Bbof1, Bcl9, Bcor, Bcorl1, Birc6, Bmpr2, Bpnt2, Bptf, Brwd3, Btbd7, Btbd8, C1galt1, C2cd3, Cacna1b, Cacna1c, Cbl, Cbx5, Ccdc171, Ccdc186, Ccdc73, Ccdc88a, Ccpg1, Cd47,
Cdk12, Cdk6, Cdk7, Cdkl5, Celsr2, Cep162, Cep170, Cep290, Cep295, Cep350, Chd6, Chd8, Chd9, Cit, Ckap5, Clasp1, Clcn5, Clcn6, Clock, Cltc, Cmtm4, Cnot1, Cnot12, Cnot6, Cnot6l,
Cntnap2, Cpeb2, Cpeb3, Cpeb4, Cplane1, Csmd1, Cspg4, Ctr9, Dag1, Dcp2, Ddi2, Dennd11, Dennd1b, Dennd4a, Dennd4c, Dgkh, Dgki, Dhx9, Dicer1, Dip2c, Dixdc1, Dmxl1, Dmxl2, Dnajb14, Dnajc13,
Dnajc16, Dock10, Dock8, Dok6, Dop1a, Dop1b, Dpp8, Dpy19l4, Dst, Dstyk, Dtna, Dvl3, Dync1h1, Dync2h1, Dyrk2, Dzank1, Ecpas, Eea1, Efcab5, Egfr, Eif3a, Eif4ebp2, Eif4g1, Elapor2, Elk4,
Elp1, Ep400, Epg5, Erbb4, Erc1, Erich3, Ern1, Ero1a, Esyt2, Evi5l, Exoc4, Fam135b, Fam13b, Fam168a, Fam168b, Fam171b, Fam217b, Fam8a1, Fat4, Fbxo38, Fchsd2, Fem1c, Fgd4, Fktn, Flrt1,
Foxk1, Foxn3, Foxo3, Fras1, Frmpd3, Frmpd4, Frrs1l, Fry, Fstl4, Gabrb1, Gabrg3, Gan, Gapvd1, Gatad2b, Gbf1, Gcc2, Ghrl, Glg1, Glis3, Golga3, Golga4, Golgb1, Gpam, Gpatch2l, Gpr161,
Gprin3, Gramd1b, Grik3, Grin2a, Grin2b, Grin3a, Hcfc1, Hdac4, Hdlbp, Heatr5b, Hectd1, Helz, Herc1, Herc2, Hint3, Hipk2, Hivep3, Hmbox1, Hook1, Hook3, Hs6st3, Hspa4l, Huwe1, Hyal1, Igf1r,
Igf2bp3, Igf2r, Igsf9b, Il1rapl1, Ino80, Ino80d, Insr, Ipo7, Iqgap1, Itga1, Itgb8, Itgbl1, Itpr2, Itsn1, Itsn2, Iws1, Jakmip2, Jmjd1c, Kcna3, Kcng3, Kcnh7, Kcnk9, Kcnma1, Kcnn3, Kcnq3,
Kcnt2, Kdm5a, Kidins220, Kif1b, Kif3b, Kif3c, Klf12, Klf7, Klhl11, Klhl15, Klhl24, Klhl28, Klhl3, Ksr2, Lamb2, Lamc1, Lamc3, Larp4b, Lcor, Lingo2, Lmbrd2, Lnpep, Lnpk, Lrba, Lrp1,
Lrp1b, Lrp6, Lrrc14b, Lrrc8b, Lsamp, Lyst, Macf1, Macrod2, Madd, Magi3, Map3k2, Mars2, Mast2, Mbd5, Mboat2, Mccc1, Mdm4, Mdn1, Mecp2, Med12l, Med13l, Mef2a, Mettl4, Mga, Mgat5,
Mib1, Mideas, Mims1, Mkln1, Mob1a, Mphosph9, Mrs2, Mtcl3, Mtmr3, Mtmr9, Mtor, Mtr, Mycbp2, Myh10, Myo10, Myo16, Myo5a, Mysm1, Naa25, Nav3, Nbea, Nbeal1, Ncam2, Ncapd3, Ncoa2,
Ncoa4, Ncoa6, Ncor1, Ncor2, Ndst1, Nebl, Nek4, Nfat5, Nhlrc2, Nipbl, Nlgn3, Nmt2, Nos1, Nova2, Nr2c2, Nrcam, Nrg1, Nrip1, Nsd1, Nsd2, Nt5c2, Ntrk2, Nup160, Nup214, Nvl,
Nwd1, Nyap2, Olfml2a, Opa1, Oprm1, Pank3, Pard3b, Parm1, Pcdh1, Pcdh7, Pcdhac1, Pcdhac2, Pcdhga10, Pcdhga12, Pcdhga3, Pcdhga5, Pcdhgb2, Pcdhgc3, Pclo, Pcm1, Pcyt1a, Pde3a, Pdpr, Pds5a, Peak1,
Peg3, Pgap1, Pggt1b, Phc3, Phf10, Phka2, Pi4ka, Pigg, Pik3ca, Pik3r1, Pikfyve, Plce1, Plxna4, Polr2b, Pou2f1, Ppara, Ppp1r12a, Ppp1r12b, Prdm10, Prdm11, Prex2, Prpf8, Prrc2b, Prrc2c, Psd3,
Ptar1, Ptch1, Ptpn14, Ptprg, Ptprj, Ptprn2, Ptprt, Ptprz1, Pygo1, Rab11fip4, Rabgap1l, Ralgapa1, Ralgapb, Ralgps1, Rapgef5, Rasal2, Rbm26, Rc3h1, Rcor1, Rel, Rictor, Rif1, Rims1, Rnf214, Rnpc3,
Rprd1a, Rprd2, Rps6ka3, Rptor, Rsf1, Rybp, Ryr2, Samd12, Samd5, Scaf11, Scai, Scn2a, Scn8a, Sdad1, Sec16a, Sec31a, Sel1l, Sesn3, Setd2, Setd5, Setx, Sgcd, Sgip1, Shc3, Shprh,
Shroom4, Slc12a6, Slc16a7, Slc25a32, Slc30a7, Slc7a14, Slc9a7, Slit1, Slitrk3, Smad5, Smc1a, Smc5, Smc6, Smcr8, Smg1, Snrnp200, Sntg1, Snx13, Socs4, Son, Sorl1, Sox6, Spag9, Spata31f3, Spen,
Spg11, Spopl, Srgap3, Ssh1, St6gal2, St8sia6, Stard4, Ston2, Stox2, Stx1b, Sv2c, Synrg, Syt14, Taf1, Tanc2, Tbc1d24, Tbck, Tbl1x, Tcf4, Tenm1, Tenm3, Tenm4, Tgfbrap1, Thada, Thap2,
Thoc2l, Thrap3, Tjp1, Tln2, Tmem131, Tmem245, Tmem253, Tmem8b, Tmod2, Tnfrsf18, Tnks, Tnpo1, Tnr, Tnrc6a, Tnrc6b, Topbp1, Tpr, Trappc8, Trim2, Trim37, Trim44, Trim56, Trio, Trip11, Trip12,
Trpc5, Trrap, Ttc14, Ttc17, Ttc28, Ttc3, Ttll4, Tub, Tubgcp4, Tubgcp5, Tulp4, Tut7, Ube3a, Ubr1, Ubr3, Uck2, Uhmk1, Usf3, Usp24, Usp32, Usp34, Usp53, Usp9x, Vav2, Vps13a,
Vps13b, Vps13c, Vps13d, Vps33a, Wasf2, Wasf3, Wdfy2, Wdfy3, Wdr48, Wnk1, Wnk3, Wwc2, Xkr4, Xkr7, Xpnpep3, Xpo4, Xpr1, Xrn1, Xylt1, Zbed6, Zbtb38, Zbtb9, Zc3h12b, Zdhhc21, Zfc3h1,
Zfp957, Zhx3, Zmiz1, Zyg11b, Zzef1, Zzz3

Gene list: Striatum RNA M30 Module (Steelblue) PMID26900923
Study: PMID:26900923
